# MAP9

Organism: Homo sapiens
Source: CM4AI KOLF21J CRISPRi Gene Perturbation Atlas, Harmonizome

Up-regulated genes (277):
SLC6A1, GABRA4, AQP3, SAMD5, LMX1B, PAX7, OTUD3, IFT25, C9orf50, ALOX15, TMEM208, TPD52L1, CLCF1, SPACA9, CKLF, MSLN, TMEM272, TMEM151A, GH2, COPS3, LTBP2, MEIG1, SRRM5, TMIGD2, PTGFR,
C11orf97, ANKRD30B, CNTFR, TBC1D3L, HSF5, PAGE4, BTN1A1, TKTL1, SYCE3, ABCG8, CLEC18B, ODAPH, SPNS2, POF1B, MOG, OTP, UTS2R, DENND5B, CXCL16, MEIOB, WDR97, GPR22, GLT6D1, RUFY4, TTLL9,
TPPP3, ZDHHC11B, CLEC9A, CCDC198, FGF10, PTTG1IP, PFDN5, FGF23, GSTT4, STX1A, HEATR1, NRGN, RAP1A, SLC37A2, THPO, ACTN1, TRPM5, CLTA, IFI6, SNAI1, GRM6, CHIT1, GRAP, TACSTD2, UCP1,
ACTA1, OR6J1, ACE2, PTGER1, PRSS37, UPK3B, NR5A1, FAM124A, CALHM1, VSX2, JOSD2, PHETA1, HTR3E, ANGPTL1, OR51G2, PRH2, ZSWIM2, GDF7, COL6A5, TEX48, CFAP97D2, ARHGDIB, BATF2, MYOT, RTN4,
CCN6, SDAD1, SPDYE2B, SMIM41, AKR1C2, RASL10A, AMER2, DDX4, CLIP2, KCNA1, RNF26, SPRR2F, PUS3, CELA1, KLF17, KLK3, TSNAXIP1, PPIAL4H, ELAVL4, GPR85, MB, CSAG2, USH1G, ABCC9, P2RY2,
PIWIL2, TSPAN6, AGT, ZNF835, RLN1, WNT9B, PCDHB6, PRODH, RAB4A, NKAPL, TMEM132E, ABCC3, ZNF70, FRG2C, CD86, GYPB, DUSP11, LOC112694756, MAS1, SLC75A1, TMEM74B, FZR1, FSCN1, NTN5, OIT3,
ENO3, CFAP90, LRRIQ3, RSPH9, FSCN3, PPP1R14C, ALOXE3, PSTPIP1, RGS8, CT55, DYNLL1, CACNA2D4, GLTPD2, MOCS2, S100A4, DAPL1, GPR33, CNTN6, GZMA, TICAM1, CRYBA1, ECHDC2, RNF39, FRMPD2, NRP1,
MPL, MZB1, TMEM9B, GLUD2, COL11A2, ACTA2, MAGIX, TCEA3, WT1, GPR68, CGB7, RP1, RNF19A, EOLA1, SGCA, COMP, C10orf90, NRP2, SPEGNB, ARFGEF1, NHLH1, UQCRH, PDF, CLRN1, C8orf48,
PIK3IP1, NOD2, TEX53, GOLGA4, CRTAM, TAB1, CHST11, PTH2, CSTL1, ICAM2, GFI1, MUSK, CHCT1, GNAT2, GXYLT1, CYP3A4, SNX31, PADI1, SAMD1, CASS4, NUP155, CWH43, C1orf141, CSTF1, EPHB2,
TDO2, C1QTNF7, TMPRSS5, UTF1, CFB, AZIN2, SLC5A8, DERPC, LAG3, TEAD2, PLS1, ASPA, RFPL2, MYH15, ZAR1L, GARS1, NOC2L, ZNF804A, PSME4, ZNF639, NIM1K, PGA5, FCER1G, KLF5, ASCL5,
GTSF1, NME2, DAZAP1, SPMIP1, SRSF2, SLC9C1, RUNDC3A, NPPC, OR2A5, IBSP, PLA2G4E, TEX52, NATD1, RAG2, RPP14, IGFL3, ZIC4, IRF7, PDE4A, SFRP5, FMO1, AIPL1, CDYL2, THSD8, RASA4B,
GABARAPL2, LOXHD1
